Gene list: XL-888
Species: Homo sapiens
Database: Enrichr library LINCS L1000 Chem Pert Consensus Sigs
Set type: genes differentially expressed after treatment with a drug or compound
Resource: https://maayanlab.cloud/sigcom-lincs/#/Download

Up-regulated or higher (245):
ABCC4, ABHD4, ACSF2, ADGRG6, ADI1, AFF1, AGR2, AHSA1, AKAP9, ALCAM, ALOX15B, ARFGEF1, ARFIP2, ARL6IP1, ASPM, ATG14, ATP2C1, ATP5MC2, ATP6V1A, ATP9A, AURKA, AVPI1, B4GAT1, BAD, BAG3,
BAZ2B, BBX, BCAM, BEX3, BRD4, BRD8, C1QA, C1QB, CACYBP, CAP2, CAPN6, CCDC28A, CCNB1, CCNB1IP1, CCNB2, CCNG1, CCT4, CCT8, CDK1, CDK19, CDK7, CENPF, CFTR, CGA, CHEK2,
CHORDC1, CITED2, CKAP2, CKAP5, CKS2, COBLL1, COL2A1, COL4A3, COL4A5, COL4A6, CPS1, CRYAB, CRYZ, CXCL13, CYFIP2, DAPK1, DDB1, DEPDC1, DLG5, DLGAP5, DLK1, DNAJA1, DNAJB1, DNAJB4, DNAJB6,
DSG2, DYNLRB1, EFCAB14, EFEMP1, EFHD1, EIF2S3, EIF3F, EIF4B, ELF1, ENPP2, EPCAM, ERBB2, FAM8A1, FBXL2, FOXJ3, FOXO4, FTH1, FXR1, GABARAPL1, GLUL, GNE, GOLGB1, GPC3, GPNMB, GPR143,
GPX3, GTF3C3, GUCY1A1, HPRT1, HSP90AA1, HSP90AB1, HSPA1A, HSPA4L, HSPA6, HSPA8, HSPB1, HSPB8, HSPD1, HSPE1, HSPH1, IGBP1, IRS1, JAM3, JMJD6, KCNJ2, KDELR1, KIAA0232, KIF20A, KLHDC10, KRT13,
KRT18, KRT19, LAMTOR3, LETMD1, LGALS3BP, LITAF, LMAN2L, LRPPRC, LRRC41, LXN, LY6E, MAGED2, MAGEH1, MAOA, MBOAT7, MME, MRPL18, MSMB, MTCH1, MYBPC1, MYH10, MYL6B, MYL9, NCAPD2, NDUFA10,
NFAT5, NME4, NNT, NR2F2, NUDT9, NUP133, NUSAP1, OBSL1, OGDHL, OSER1, P3H2, P4HA1, P4HA2, PAK4, PAMR1, PCBD1, PDCD4, PDHX, PFKM, PHF8, PIK3R3, PLK1, PLOD1, PLOD3, PNMA8A,
PPID, PRDX6, PRPF8, PRUNE1, PSG5, PSMD10, PTOV1, PTPRN2, PUDP, QPRT, RAB17, RABGAP1, RACGAP1, RARRES1, RBM23, RBM47, RCN1, RGS2, RND3, SACM1L, SCUBE2, SEC24B, SELENOW, SERPINH1, SESN1,
SIK1, SKP2, SLC11A2, SLC26A3, SLIT2, SMIM7, SNRNP200, SNX3, SNX6, SOD1, SPAG7, SPR, ST13, STAT6, STIP1, STOM, SYF2, TARP, TBC1D4, TGM2, TGOLN2, TNNC1, TNNT1, TOMM70, TOP2A,
TP53, TPX2, TSPAN13, TSPYL5, TTK, UBB, UBE2C, UBE2H, UCP2, UGT2B15, USP47, YKT6, ZBTB38, ZC3H13, ZKSCAN1, ZMAT3, ZMYND8, ZNF148, ZNF175, ZNF451

Down-regulated or lower (248):
ABCC3, ABHD5, AGA, AKAP12, ALOX5, AMDHD2, AMIGO2, ANKLE2, ANKRD10, ANXA5, AREG, ARHGEF40, ARL4A, ASPH, ATXN1, BCAT1, BHLHE40, BRCA1, CALML5, CARD10, CCL2, CCNE2, CDC45, CDC6, CDC7,
CDCA4, CDK14, CENPU, CEP170, CFP, CIRBP, CLEC5A, COCH, COL10A1, CSGALNACT2, CSTA, CXCL14, CXCL2, CXCL3, CXCL8, CYP1A1, CYP27B1, DACT1, DDX21, DENND5A, DLX2, DNM3, DSCC1, DTL, DUSP22,
DUSP4, DUSP5, DUSP6, DUSP7, EBP, EGR3, EIF5, ELK3, ELOVL6, EMP1, EPS8, EREG, EZH2, F2RL1, F3, FABP5, FABP7, FCN1, FGFBP1, FOSL1, FOXG1, FTSJ1, GADD45B, GAP43, GATM,
GINS2, GJB3, GLRX2, GOLGA8A, GPM6A, GPM6B, GREM1, GRIA2, GSAP, GSTA4, HBEGF, HNRNPAB, HOPX, ID1, ID2, ID3, ID4, IER2, IER3, IFI44L, IL17RB, IL1A, IL1R1, IMPA2, INHBA,
INSIG1, IRF7, ISG15, ISG20, JAG1, JUN, JUNB, KHDRBS3, KLF10, KLF2, KLF4, KLF6, KNTC1, KRT1, KRT16, KRT6B, LAMC2, LGALS3, LHFPL6, LIF, LMCD1, LMO4, LYST, MAP3K6, MAPK6,
MAPK9, MARCKSL1, MAT2A, MCL1, MCM10, MCM3, MCM4, MCM5, MCM6, MCUB, MGAT2, MMD, MMP1, MMP11, MPZL2, MSX1, MT1X, MYBL2, MYC, NCF2, NFKBIA, NID1, NQO2, NXT1, OAS3,
OSBPL10, PAFAH1B3, PAQR4, PCK2, PCSK1, PEA15, PELI1, PFKFB3, PHLDA1, PHLDA2, PITPNC1, PLAT, PLAU, PLAUR, PLGRKT, PMEPA1, PNP, POLD4, POLE, POLE2, POP5, PPARG, PRIM1, PRKAR2B, PRKCA,
PRSS21, PRSS3, PSMC3IP, PTGER2, PTGS2, PTPN12, PTPRZ1, PUS1, PXMP2, PYCR1, RAD51, RBBP8, REG1A, RELB, RFTN1, RGS16, RMI1, RUNX1, RXYLT1, S100A2, S100A7, SDC1, SERPINA1, SERPINB1, SERPINB2,
SERPINB5, SERPINE1, SERPINE2, SFN, SFRP4, SHMT2, SLC1A4, SLC20A1, SLC2A6, SLC37A4, SLC39A4, SLC7A11, SMAD1, SNAI2, SOX9, SPHK1, SPRR1B, SPRY4, SRSF7, TCFL5, TGFBI, THBD, THBS1, TIMM8B, TIPARP,
TIPIN, TKTL1, TM4SF1, TMEM158, TMOD1, TNC, TNFRSF12A, TP53I3, TRIB1, TRIB3, TRIM9, TSC22D2, TSEN2, TSPAN7, TUBB2A, TUBB2B, TUBB3, TYMP, UPP1, VCAN, VPS37B, WSB2, YWHAH
